# CRCGN015_HEPG2_48H:L17

Organism: Homo sapiens
Source: Harmonizome dataset Carcinogenome Chemical Perturbation Carcinogenicity Signatures
Set type: small molecule perturbation
Association: gene-small molecule perturbation associations by differential expression of gene following small molecule perturbation
Measurement: gene expression by L1000 assay

2,3-dibromo-1-propanol 33.6 um perturbation at 48 h in HEPG2 (Carcinogenome)

Increased expression (6):
EXOSC4, CXCL2, BAD, SNX11, IGHMBP2, UTRN

Decreased expression (6):
DHRS7, PLIN2, RPS4Y1, TSPAN4, MRPS2, DEFA6
